Set: CPC020 PC3 24H-BRD-K74767048-10.0
Species: Homo sapiens
Database: Enrichr library LINCS L1000 Chem Pert
Set type: genes differentially expressed after treatment with a drug or compound
Resource: https://clue.io/

Up-regulated or higher (14):
- ATP2A3 (ATPase sarcoplasmic/endoplasmic reticulum Ca2+ transporting 3)
- BAZ2A (bromodomain adjacent to zinc finger domain 2A)
- CEP57 (centrosomal protein 57)
- CRHR2 (corticotropin releasing hormone receptor 2)
- GNL3L (G protein nucleolar 3 like)
- KCTD14 (potassium channel tetramerization domain containing 14)
- LILRB3 (leukocyte immunoglobulin like receptor B3)
- LOC100499177
- NDUFS3 (NADH:ubiquinone oxidoreductase core subunit S3)
- NOL7 (nucleolar protein 7)
- SLC29A1 (solute carrier family 29 member 1 (Augustine blood group))
- SLC38A7 (solute carrier family 38 member 7)
- SRCAP (Snf2 related CREBBP activator protein)
- ZPBP (zona pellucida binding protein)

Down-regulated or lower (21):
- TPD52L2 (TPD52 like 2)
- CCDC81 (coiled-coil domain containing 81)
- CDT1 (chromatin licensing and DNA replication factor 1)
- PRB1 (proline rich protein BstNI subfamily 1)
- CGA (glycoprotein hormones, alpha polypeptide)
- CASP2 (caspase 2)
- ZSWIM1 (zinc finger SWIM-type containing 1)
- ARHGEF18 (Rho/Rac guanine nucleotide exchange factor 18)
- IMPDH1 (inosine monophosphate dehydrogenase 1)
- ABCA3 (ATP binding cassette subfamily A member 3)
- LSR (lipolysis stimulated lipoprotein receptor)
- BTBD3 (BTB domain containing 3)
- PRKACA (protein kinase cAMP-activated catalytic subunit alpha)
- RBM8A (RNA binding motif protein 8A)
- COPS7B (COP9 signalosome subunit 7B)
- CYP4A11 (cytochrome P450 family 4 subfamily A member 11)
- RAB3GAP1 (RAB3 GTPase activating protein catalytic subunit 1)
- CREBBP (CREB binding lysine acetyltransferase)
- B9D2 (B9 domain containing 2)
- HMBS (hydroxymethylbilane synthase)
- COPE (coat protein complex I subunit epsilon)
